Organism: Homo sapiens
Source: Harmonizome dataset Tahoe Therapeutics Tahoe 100M Perturbation Atlas
Set type: drug perturbation
Association: gene-drug perturbation associations by differential expression of gene following drug perturbation
Measurement: gene expression by RNA-seq

Increased expression (100):
- IGF2 (insulin like growth factor 2)
- AKAP12 (A-kinase anchoring protein 12)
- PTMA (prothymosin alpha)
- SEPTIN9 (septin 9)
- RPL23 (ribosomal protein L23)
- GBE1 (1,4-alpha-glucan branching enzyme 1)
- FNBP1 (formin binding protein 1)
- RPL37A (ribosomal protein L37a)
- SLC25A37 (solute carrier family 25 member 37)
- ERRFI1 (ERBB receptor feedback inhibitor 1)
- RPL19 (ribosomal protein L19)
- SOS1 (SOS Ras/Rac guanine nucleotide exchange factor 1)
- EIF3A (eukaryotic translation initiation factor 3 subunit A)
- COL3A1 (collagen type III alpha 1 chain)
- TPT1 (tumor protein, translationally-controlled 1)
- TRIO (trio Rho guanine nucleotide exchange factor)
- RPL26 (ribosomal protein L26)
- PLAT (plasminogen activator, tissue type)
- RPS27A (ribosomal protein S27a)
- EIF1 (eukaryotic translation initiation factor 1)
- SET (SET nuclear proto-oncogene)
- CTNNB1 (catenin beta 1)
- PLOD2 (procollagen-lysine,2-oxoglutarate 5-dioxygenase 2)
- SPTBN1 (spectrin beta, non-erythrocytic 1)
- IGFBP3 (insulin like growth factor binding protein 3)
- PRRC2C (proline rich coiled-coil 2C)
- RPS24 (ribosomal protein S24)
- LPIN1 (lipin 1)
- RPL38 (ribosomal protein L38)
- LIMCH1 (LIM and calponin homology domains 1)
- RPS29 (ribosomal protein S29)
- CLTC (clathrin heavy chain)
- FAM13A (family with sequence similarity 13 member A)
- IGF2BP3 (insulin like growth factor 2 mRNA binding protein 3)
- RPLP1 (ribosomal protein lateral stalk subunit P1)
- TBX2 (T-box transcription factor 2)
- VIM (vimentin)
- KPNB1 (karyopherin subunit beta 1)
- S100A6 (S100 calcium binding protein A6)
- COL1A1 (collagen type I alpha 1 chain)
- RPS12 (ribosomal protein S12)
- AFDN (afadin, adherens junction formation factor)
- RPL36A (ribosomal protein L36a)
- COL18A1 (collagen type XVIII alpha 1 chain)
- RPS6 (ribosomal protein S6)
- ZNF292 (zinc finger protein 292)
- CTSB (cathepsin B)
- HSPA8 (heat shock protein family A (Hsp70) member 8)
- SRP14 (signal recognition particle 14)
- DNAJC5 (DnaJ heat shock protein family (Hsp40) member C5)
- LUC7L2 (LUC7 like 2, pre-mRNA splicing factor)
- UACA (uveal autoantigen with coiled-coil domains and ankyrin repeats)
- RPL17-C18orf32 (RPL17-C18orf32 readthrough)
- RPL5 (ribosomal protein L5)
- NACA (nascent polypeptide associated complex subunit alpha)
- AOPEP (aminopeptidase O (putative))
- NAP1L1 (nucleosome assembly protein 1 like 1)
- S100A9 (S100 calcium binding protein A9)
- SLFN5 (schlafen family member 5)
- AHR (aryl hydrocarbon receptor)
- NCOR1 (nuclear receptor corepressor 1)
- HIF1A (hypoxia inducible factor 1 subunit alpha)
- ZFC3H1 (zinc finger C3H1-type containing)
- MORF4L2 (mortality factor 4 like 2)
- B2M (beta-2-microglobulin)
- KLF6 (KLF transcription factor 6)
- RPL12 (ribosomal protein L12)
- TOP1 (DNA topoisomerase I)
- RSRC2 (arginine and serine rich coiled-coil 2)
- CSDE1 (cold shock domain containing E1)
- HSP90AB1 (heat shock protein 90 alpha family class B member 1)
- RPL30 (ribosomal protein L30)
- YWHAG (tyrosine 3-monooxygenase/tryptophan 5-monooxygenase activation protein gamma)
- JMJD1C (jumonji domain containing 1C)
- MEF2A (myocyte enhancer factor 2A)
- UBE2B (ubiquitin conjugating enzyme E2 B)
- ELL2 (elongation factor for RNA polymerase II 2)
- SRP72 (signal recognition particle 72)
- CALM2 (calmodulin 2)
- OGT (O-linked N-acetylglucosamine (GlcNAc) transferase)
- RNF213 (ring finger protein 213)
- LIMS1 (LIM zinc finger domain containing 1)
- LMNA (lamin A/C)
- RPL7A (ribosomal protein L7a)
- HNRNPUL1 (heterogeneous nuclear ribonucleoprotein U like 1)
- TXNIP (thioredoxin interacting protein)
- RPL32 (ribosomal protein L32)
- FUS (FUS DNA/RNA binding protein)
- RPL34 (ribosomal protein L34)
- PCTP (phosphatidylcholine transfer protein)
- RPL36 (ribosomal protein L36)
- SLC6A6 (solute carrier family 6 member 6)
- RPS4X (ribosomal protein S4 X-linked)
- ILF3 (interleukin enhancer binding factor 3)
- ZFP36L1 (ZFP36 like 1 zinc finger CCCH-type)
- ITPRID2 (ITPR interacting domain containing 2)
- RPS27 (ribosomal protein S27)
- RPS8 (ribosomal protein S8)
- SMARCC1 (SWI/SNF related BAF chromatin remodeling complex subunit C1)
- SNX4 (sorting nexin 4)

Decreased expression (100):
DDX1 SYT1 VCL FMN1 MEIS2 NRG1 TPST1 VMP1 LGR5 NCAM2 HNRNPC UBR5 PHLDA1 KLHL13 TENT5A TLE4 ZSWIM6 PLEKHA5 MAP1B NALF1 MBNL2 MMAB MED13 P4HB GREM2
NUFIP2 STK38L SIK2 ARIH1 PDIA3 FERMT2 CACNA2D1 HSPA5 GLCCI1 TCF7L2 PSD3 PTPRK UNC5C BCAT1 CADM2 MAPK10 FHIT ANKS1B RPTOR POTEF FRMD4A AKT3 EGR1 PLPP1 PTEN
PICALM KCNIP4 GOLGB1 THSD4 PARD3 SLITRK6 RBM39 MBD5 NEK1 ARID5B ZBTB20 SCN9A TPM1 HSP90B1 TRIB2 COL4A5 STRN3 ZNF207 TIMP2 RNF150 COPA UBAP1 RBM26 TMTC2 CCNL1
AUTS2 PTPN13 ASH1L UBAP2 CHD9 PTPRD MCL1 CNTN4 ACTG1 ATRNL1 PRRC2B PDS5B PPP1R15B SIK3 WDR26 FTH1 TGFB1 PLCB1 THBS1 PRKCA LPP SLIT2 N4BP2L2 EEF2 PHIP

Gene set: Malotilate_CHP-212
Malotilate perturbation in CHP-212 cell line (Tahoe Therapeutics)
